Gene list: PPT1
Species: Homo sapiens
Database: Harmonizome dataset LINCS L1000 CMAP CRISPR Knockout Consensus Signatures
Description: palmitoyl-protein thioesterase 1. The protein encoded by this gene is a small glycoprotein involved in the catabolism of lipid-modified proteins during lysosomal degradation. The encoded enzyme removes thioester-linked fatty acyl groups such as palmitate from cysteine residues. Defects in this gene are a cause of infantile neuronal ceroid lipofuscinosis 1 (CLN1, or INCL) and neuronal ceroid lipofuscinosis 4 (CLN4). Two transcript variants encoding different isoforms have been found for this gene.[provided by RefSeq, Dec 2008] (NCBI Entrez Gene Database, 5538)
Link: https://ncbi.nlm.nih.gov/gene/5538
Set type: gene perturbation
Association: gene-gene associations by differential expression of gene A following perturbation of gene B
Measurement: gene expression by L1000 assay

Increased expression (250):
DENND2D, TNNT1, TMSB15A, PFKL, RGS10, PNMA2, TMEM158, BAMBI, TGFB1, PAK1, PITX3, CPB1, C2CD2, PDGFC, MCUR1, CRABP1, NPTX2, SUPV3L1, TBC1D9, SHB, EIF1AY, TFPI2, RPS4Y1, NEFH, TEAD4,
CX3CR1, ODC1, FXYD5, BAX, BLNK, MDFIC, LYN, EEF1A2, DMAC2L, CLC, BAG3, EIF5A, WNT5A, PAEP, ZBTB18, TSPAN4, GATD3, STXBP6, GPRC5B, ARMCX2, MAFB, TWIST1, MDK, SERPINE2, HMOX1,
NR3C1, CENPE, KDM5D, CHST15, ABCC5, NELL2, SLCO1B3, UNC45A, COTL1, HSPA13, VOPP1, APOBEC3B, SRGN, GOLT1B, NBEA, PCLO, ODAM, LCN2, DES, IL7R, MARCKS, GNAI1, SGCB, DAPK1, PTP4A3,
MSLN, SHISAL1, CLIC5, RTN2, CLGN, BCAT1, AKAP7, CXCR4, RAP2A, PTBP3, PLK1, ZFP36L1, PFN2, PITX2, TRIB3, AP2A2, CHEK2, PRPF4, GPR137B, MYBL1, TTC3, CAST, SLC3A1, EHBP1L1, PBX1,
KCNJ16, CPVL, CXCL3, ELF3, RFTN1, NETO2, SH2B2, MAGED1, FBP1, CTTN, CKM, ABCC4, NDNF, ZBTB38, CDC42EP3, KRAS, CACNA2D2, SULT1C2, H2AC6, TXNDC9, NCAM1, GLG1, ZBED8, TMEM255A, BIN1,
TRIM13, KIF18A, SGPP1, NDRG1, EPHX1, LRP12, UGT8, H2BC5, TPBG, ITGB3, SURF1, GPRC5A, NDC80, KLHL41, LY96, SLC7A7, TSC22D1, HMGN3, GRB14, ACTA1, RPS6KA2, AKAP8L, FERMT1, PPP2R3A, HPSE,
SUMO3, BRCA1, CACNA2D3, NUP62, SMURF2, ZNF395, PLIN2, RNF187, LPAR1, VEGFA, BUB1, DEPTOR, SERPINH1, MSN, CHST1, TMEM268, WWC1, RYR1, HSPA6, SLC38A1, ARG2, H1-2, REEP1, RGS1, SLC7A11,
CIRBP, GRINA, MYL1, PLAAT1, OLFM4, PAPSS2, SPC25, CELSR1, KCTD12, OSBPL10, SLC7A8, MB, ORC1, DDAH1, SEMA4C, ANP32B, GLIPR1, SLC67A1, CSRP3, QRSL1, CTSK, NREP, UBE2C, TCTA, EHD2,
PCSK1N, PTPN3, SEZ6L2, RBPMS, LAMB1, SAMSN1, ZHX2, U2AF1, PRKCA, ANXA6, LYPLA1, TLR7, TPSAB1, LMNB1, ACOX2, DCUN1D4, ETS1, PRIM2, PF4, FKBP4, SNX11, PBK, ARNT2, ERP44, NBN,
BIRC5, PTTG1IP, CD52, TNNC1, ORAI2, CHEK1, PRIM1, SYNM, NCOR2, GSTZ1, SMPX, EVI2A, SYNJ2BP, PRUNE2, NECTIN3, STXBP2, RPH3AL, OCRL, IFRD2, ACTN2, TNFAIP2, TSLIG2, ACP5, NID1, DCAF10

Decreased expression (249):
GAPDH, IFI27, KRT6A, RGCC, COL15A1, CSTA, SSBP2, HACD3, SERPINB2, EFEMP1, SPRR1B, PERP, ISG15, TPPP3, S100A7, ID2, KRT14, POSTN, AKAP8, EMP1, SERPINB4, SERPINB3, IFI44L, OPN3, MT1M,
MMP1, TGFBR3, COL3A1, IL1RN, IFI6, DCN, PALMD, APOD, PXDN, CCL2, NFATC3, FABP4, KRT6B, MGP, SLC30A1, ITGA6, KRT16, ITM2A, RUFY2, TPD52L2, CALML5, CCL19, KRT17, SFN, GSTT1,
CLCA2, MBNL2, MXRA5, KLF6, FBLN2, GULP1, LY6D, ALDH1A1, MX1, KIF1B, YRDC, SLC39A6, ABLIM1, DSE, PI3, DDX21, S100B, PIP, FMOD, GPER1, S100A9, CLTB, KRT5, ADH1B, NPM3,
MFAP5, GAS7, UBE2E3, PLSCR4, S100A8, GLUL, PER2, TUBB2A, MAP7, RPL10, CXCL8, LRRFIP1, ARID4A, CST6, IFITM1, CALML3, S100A14, CD34, MID1, CHSY1, ZDHHC11, SERPINB5, SCGB2A2, SCAF4, CXCL12,
SPRR2B, SPRR1A, PGD, CDO1, S100A4, MBOAT7, HEBP2, PER1, REXO2, FKBP1B, STOM, SDC2, HAL, ABCD3, MSX1, GAS1, B4GALT5, SPINK5, TMEM45A, CMAHP, IGFBP5, DCLK1, SELENOP, SERPINF1, SPRED2,
HBEGF, TFF3, IL11RA, MYO1B, MT1G, LPP, PROM1, SERPINB7, DSP, XAF1, CD36, SRSF6, CTNNBIP1, COL4A5, TMX4, RAB11A, AEBP1, GOLGA8A, KRT23, TCF12, ENTREP1, GLA, HOXB6, MUC4, LORICRIN,
MACROH2A1, NECAP2, APOA1, CFD, CROCCP2, TRIM29, IRS2, LONP2, RERE, RPL13, REV3L, TNFSF10, HOXC6, COL5A2, METRN, KRT7, PLAT, DRC9, ADIPOR2, RAB25, CORO2B, LMO2, THOC2, DICER1, PURA,
SCARB1, EGFL6, DKK1, TAGLN, MT3, RBMS1, F5, ISG20, FBXO2, DMD, ARHGEF6, BTBD3, SLC25A6, LGR5, P2RY14, DNALI1, MAMLD1, CEACAM5, NAB1, SLC35D1, PMP22, CSNK1E, FOXC1, ICMT, MFNG,
NUPR1, MEAF6, TSPYL5, HDAC1, SEPHS1, SRSF4, CRABP2, PLTP, ATP2B4, TENT5A, KRT10, PRDX2, ASPH, AHNAK, TACSTD2, SLC2A10, ITIH5, PLCB1, PHYH, ABAT, COPS7A, DDX42, CD59, SLC27A2, C11orf21,
CD69, MREG, TNXB, PPL, CA12, LEPR, STK26, PARK7, BAZ2B, CNTN1, CYP26B1, CARD8, SLURP1, CFH, MT1H, EHBP1, COL11A1, NKTR, SRSF10, SIAH2, CCN3, ENO1, ZMPSTE24, ALDH1A3
